Organism: Homo sapiens
Source: CM4AI KOLF21J CRISPRi Gene Perturbation Atlas, Harmonizome

Up-regulated genes (250):
ABCA4, ADAMTS16, ADGRF5, ADH4, ADRB3, ALAS1, ALLC, ANKRD55, APOA2, APOBEC1, APOBEC3A, APOD, APOL6, ARF3, ASB12, ATG4C, BBS5, BNIP5, BTBD19, BTNL2, C11orf87, C17orf113, C1QTNF1, C20orf202, C2CD4A,
C5orf46, C8orf74, CACNA1S, CACNG3, CCDC40, CCDC71L, CD300LG, CD33, CD3D, CDC20B, CDCA7, CDK5R2, CDKN2A, CEACAM20, CES4A, CFAP299, CFAP65, CFP, CHAD, CHST5, CLCA1, CLDN4, CLRN2, CLTA, CNN2,
COL20A1, COLEC10, COPB2, CRB1, CRHR1, CTSW, CXCR4, CYP17A1, CYP1A2, CYP24A1, DERPC, DNAH2, DND1, DRC7, DSG1, DYDC1, DYNAP, ECE2, ECM1, EPB42, F3, F5, F7, FAM184B, FAM90A12,
FAU, FCMR, FGF2, FKBP1C, FOXN4, FUT8, FYB1, G6PC1, GAGE10, GASK1B, GATA2, GCSH, GGT6, GJB2, GJB4, GNRHR, GPR160, GPR17, GPR61, GPR62, GRHPR, GSTT4, H2BC3, H3C8, HEATR9,
HMGCL, HOMEZ, HTR3E, IFITM5, IGFL4, IL1RN, IL2RA, IL33, INCA1, INHBA, INSM1, ISL1, ISLR2, ITGB3BP, KCNA6, KCNF1, KHDC1L, KIAA1755, KLF2, KLHL41, KRTAP5-2, LAPTM5, LBR, LGALS9B, LORICRIN,
LOXL4, LPAR5, LRCH4, LRRK1, LRRK2, LY96, LYRM7, MB21D2, MEP1A, MIOX, MMRN1, MPHOSPH6, MPPED1, MRC1, MT1A, MYF6, MYOT, MYOZ2, NANOS3, NCR3, NEURL3, NHLRC1, NKPD1, NME7, NR5A1,
NRROS, NT5DC4, OLFML1, OR13A1, OR2AG1, OR51I1, OR52N5, OR7D2, OR8H1, OTOP1, PASD1, PCDH12, PCDHGC4, PEX19, PFAS, PGLYRP1, PGS1, PHB2, PHYKPL, PLAAT1, PPRC1, PRDM6, PRH2, PRR5, PRSS41,
PSKH2, PSMG3, PTCD1, PTGER2, PTGFR, PTGS2, PYROXD1, RAD23A, RAMP3, RANBP3L, RFPL2, RGPD4, RGPD5, RHEX, RIMBP3C, ROPN1L, RRH, SCAMP1, SCAND3, SCNN1B, SELL, SERTAD4, SFTPB, SHCBP1L, SHLD2,
SHOX2, SIX3, SKOR2, SLC16A8, SLC1A7, SLC22A11, SLC22A16, SLC25A34, SLC30A4, SLC36A2, SLC45A2, SLC6A13, SLCO1C1, SNX31, SPDYC, SQOR, SSR3, ST18, STAC, STARD3NL, STX11, TAB2, TAF9B, TAPT1, TBX6,
TCP11, TEX26, TF, TG, THG1L, THOC3, TMEM121, TMEM176B, TMEM270, TMLHE, TNFRSF19, TNFSF15, TOMM40L, TPPP2, TRPM5, UGT1A8, VAV2, VPS26A, WDR87, WNT7B, WNT8B, XKR8, YJU2B, ZDHHC9, ZNHIT6

Silenced gene: ZBTB7B
